# ABCA8

Organism: Homo sapiens
Source: Harmonizome dataset LINCS L1000 CMAP CRISPR Knockout Consensus Signatures
Set type: gene perturbation
Association: gene-gene associations by differential expression of gene A following perturbation of gene B
Measurement: gene expression by L1000 assay

ATP-binding cassette, sub-family A (ABC1), member 8. The membrane-associated protein encoded by this gene is a member of the superfamily of ATP-binding cassette (ABC) transporters. ABC proteins transport various molecules across extra- and intracellular membranes. ABC genes are divided into seven distinct subfamilies (ABC1, MDR/TAP, MRP, ALD, OABP, GCN20, White). This protein is a member of the ABC1 subfamily. Members of the ABC1 subfamily comprise the only major ABC subfamily found exclusively in multicellular eukaryotes. The encoded protein may regulate lipid metabolism and be involved in the formation and maintenance of myelin. Alternative splicing results in multiple transcript variants. [provided by RefSeq, Jan 2014] (NCBI Entrez Gene Database, 10351)

Increased expression (250):
S100P, LTF, AGR2, HOPX, NFATC3, FIS1, ALDH1A1, MSMB, QPCT, FXYD3, CDS1, STEAP1, CHRDL1, COX7A1, LCN2, TACSTD2, ACTA1, RNF167, TSPAN8, CSTA, MYBPC1, TPD52L1, TGM2, RAMP1, PDZK1IP1,
DES, SCNN1A, KRT19, GOLM1, CHP1, CADPS2, GNA11, ETNK1, MMP7, SLC44A4, TTN, ALDH3A1, TMEM135, PYROXD1, LGALS3, CENPU, H2BC12, GSTP1, CYP1B1, CAV2, HPGD, TSPAN1, PLN, H2AC25, BLVRB,
MGP, CYB5A, SRC, HTATIP2, SMPDL3A, RGCC, TSPAN13, PEG3, RBM47, IL32, RHOB, TCEAL9, MYO5C, TNNC2, RBM3, GABARAPL2, SLN, CXCL1, TFF1, DUSP5, CILP, MICU2, FGF13, TTC39A, CXCL5,
MB, CTSH, TMEM267, CEP15, SMPX, GULP1, H1-2, GCNT3, RASGRP1, VAMP8, PDLIM5, CXCL2, KLK6, TSPAN6, LMCD1, AMDHD2, KLHL41, CLDN10, AKAP7, TXNDC9, BTG1, S100A14, BIRC3, CKM, POLR1D,
MYL2, ALDH1A2, CLEC11A, GOLT1B, MYL1, TNNI2, GRB14, LIAS, DCN, TARP, TFF3, GYG1, GALNT3, XYLT1, RNASE1, GUCY2C, CSRP3, COQ8A, FOSL2, DAPK1, ADO, MAGEB2, CDK7, SERPINB9, AKAP12,
NR0B1, ZNF277, ASPN, SORBS2, ZKSCAN1, SPON1, PLA2G2A, CYP4B1, ABHD4, NPTX2, RND1, AKR1C3, UGCG, ANXA3, TCAP, YBX3, ATP6V1D, CITED2, KRT7, CD48, HS3ST1, MRPS12, MUC5B, CRK, TNNC1,
MALL, ORMDL2, TCTA, TMSB15A, NIP7, IGF1, ORC5, SFRP4, NT5C2, MSMO1, H2BC5, H2AC8, FCN1, FBXL7, TOX3, AGA, INPP4B, MAGEH1, GPRC5A, CLDN7, LGALS1, TAX1BP3, OSR2, TCEAL1, TMPRSS2,
MGAT4A, GTF2A2, CEACAM6, MARCHF3, TESC, FBLN5, LCK, POLDIP2, CCN2, ADPRM, MYOT, SPINT2, SLC35A3, CTSE, NAT1, GSTT1, RAB11FIP1, GADD45G, HSD17B12, RNF19B, SAR1B, NDN, SPINT1, MCOLN1, MYH2,
ARHGEF3, TCF4, ALOX5AP, ZNHIT1, SDHAF3, ELP5, TAGLN2, G6PD, TNFAIP8, RARRES2, NR2F2, SKIC8, AZGP1, PAWR, PPM1A, TST, CLDN4, ZNF226, GATA6, INHBA, AKR1B10, CAPN1, DDA1, CD52, APOD,
ASNS, HDHD3, OPN3, LDB3, POLR2J, CRYAB, ZNF551, TCIM, SGMS1, GSTA4, FHL1, NAPA, LSR, EPCAM, ACSL1, STAT4, PTEN, HTR2B, FBXL5, CD9, CUX1, RER1, CXCL3, PIP5K1B, TFB2M

Decreased expression (249):
GNAS, NAV2, MAGEA3, CXCL14, ACKR3, AUTS2, LOXL2, ZNF395, LSM5, TUBB2B, HEY1, GNG11, L1CAM, ADM, MEN1, CNPY3, NVL, XPO7, DNAJA3, FCGBP, TIMM22, PCOLCE, SLC20A1, HNRNPH3, COL6A1,
AGAP1, COL9A3, CBS, PODXL, CBX1, FRS2, PNN, DDX21, ADD3, UBR7, CRELD2, DKC1, ENAH, HSP90AB1, HNRNPM, ARHGAP32, SKIC2, PLEKHB1, TNFRSF10B, MDC1, MTHFD1, CAD, IGSF3, HNRNPD, NUP85,
NBPF10, NCOA2, RBM39, CXCL9, SOX10, SEC14L1, CGA, HNRNPA3, WARS1, STEAP3, BST2, CSK, DDX17, FOXF2, TATDN2, FERMT2, SRM, TBC1D16, TSPAN3, SLC39A8, EXOSC10, SCGB2A1, CHMP7, ST3GAL1, POSTN,
ENO2, NEK3, HSP90AA1, MTARC1, LIN28A, CDHR1, APLP1, S100B, WDR3, GFOD1, CBX5, SRSF4, ITPR3, ZNF512B, DSP, CTPS1, GBP1, STC1, TXLNA, PER3, MLEC, MN1, NDRG1, PRKD3, CPNE1,
RCAN1, HNRNPA2B1, COL7A1, SLCO4A1, DBN1, RPS4Y1, IDO1, TOX, WWC3, HTATSF1, OLFML2A, SARAF, NPTX1, HOMER2, CBFA2T2, PRAME, PFKFB3, TTC3, PHIP, NUP107, TPX2, LEFTY1, HNRNPL, BPHL, CHD4,
TPR, HMGN3, COL9A2, PAX6, SLC39A14, ENPP1, BAG6, DENND5A, ID1, MBOAT2, CUTA, RBM34, CRABP1, SYNM, CUL4A, GBP2, H2AZ2, DDR2, YWHAZ, ATP1A1, YBX1, SERPINI1, TOMM20, ALB, KRT5,
PHF10, TUBB2A, OLFM1, RGS4, KRT14, ATP9A, DKFZP586I1420, CSNK1E, GPR88, H3-3B, ITPRID2, SV2A, TNC, RNF24, ANKS1A, IVNS1ABP, FLOT1, TCERG1, SMC3, XRCC5, LAMB1, USP22, ZMIZ1, SLC35E2B, SLC5A6,
CLK3, PLCB4, PTDSS1, HSPA5, FANCI, SLC22A1, ISL1, RHBDF2, CELP, LRRC8D, SON, DDX42, KCNJ15, PHF20, KIF14, ILRUN, FKBP5, GDF3, PXDN, DHX16, CHEK1, ERAP1, ZIC1, PPT1, PLXNA1,
MAP1B, GLO1, FOXF1, HDAC6, TFDP1, XPNPEP1, F3, P3H1, BHMT, CA12, LOX, CAPN15, ZFHX4, SPRY4, KIF1B, DNMT3A, PMEL, PRRC2C, CLEC1B, MBD1, NEFM, NUCLEOLIN, PIK3CD, HLTF, LTBP1,
VEGFA, RBM25, COL6A2, HNRNPK, SUPV3L1, HOXD1, NAP1L4, WDR6, CYP26A1, LEPROTL1, GSTM3, ZMYM3, NSD2, OBSL1, TCEA1, ARHGAP17, LGALS3BP, CCNF, CAMTA1, SLC25A15, EIF4G2, SF3B1, ID3, EP400

Link: https://ncbi.nlm.nih.gov/gene/10351
